Organism: Homo sapiens
Source: Harmonizome dataset NIBR DRUG-seq U2OS MoA Box Gene Expression Profiles
Set type: drug perturbation
Association: gene-drug perturbation associations by differential expression of gene following drug perturbation
Measurement: gene expression by RNA-seq

Increased expression (19):
RPS13, GNAS, VIM, RPS23, SNU13, RPS6, RPS3A, ATP5PO, TMBIM6, TUBA1A, RPS27A, RPS8, TUBA1B, RPL9, MT1E, RPA3, COX4I1, COPS6, RBX1

Decreased expression (12):
- EEF1A2 (eukaryotic translation elongation factor 1 alpha 2)
- SRMS (src-related kinase lacking C-terminal regulatory tyrosine and N-terminal myristylation sites)
- MYL6 (myosin light chain 6)
- PDZD2 (PDZ domain containing 2)
- UBE2C (ubiquitin conjugating enzyme E2 C)
- PKM (pyruvate kinase M1/2)
- TMED9 (transmembrane p24 trafficking protein 9)
- KRT81 (keratin 81)
- HRNR (hornerin)
- FKBP4 (FKBP prolyl isomerase 4)
- VPS72 (vacuolar protein sorting 72 homolog)
- RALY (RALY heterogeneous nuclear ribonucleoprotein)

Gene set: BD-59-MG06_10uM
Dose=10uM, Resiquimod, TLR8 Receptor Agonists;Interferon Inducers;TNF-alpha Production Inducers;TLR7 Receptor Agonists targeting TLR7, TLR8 (Novartis, 159603)
Link: https://pubchem.ncbi.nlm.nih.gov/compound/159603
